Gene list: BC-43-HJ69_0.01uM
Species: Homo sapiens
Database: Harmonizome dataset NIBR DRUG-seq U2OS MoA Box Gene Expression Profiles
Description: Dose=0.01uM, Phenelzine, MAO Inhibitors targeting MAOA (Novartis, 3675)
Link: https://pubchem.ncbi.nlm.nih.gov/compound/3675
Set type: drug perturbation
Association: gene-drug perturbation associations by differential expression of gene following drug perturbation
Measurement: gene expression by RNA-seq

Increased expression (6):
MYL6 RPL11 LDHB VAPA RPL35 EIF3H
